CRCGN009_HEPG2_24H:K23
Homo sapiens, Harmonizome dataset Carcinogenome Chemical Perturbation Carcinogenicity Signatures

(2-chloroethyl)trimethylammonium chloride 2.55 um perturbation at 24 h in HEPG2 (Carcinogenome)

Set type: small molecule perturbation
Association: gene-small molecule perturbation associations by differential expression of gene following small molecule perturbation
Measurement: gene expression by L1000 assay

Increased expression (27):
CARMIL1, LCN2, PRKCH, PMM2, NOTCH1, MEST, P4HTM, GPER1, HERC6, MLLT11, PNKP, ZNF589, AXIN1, GSTZ1, ABHD6, SQOR, CEBPZ, LPAR2, CCNA1, BAMBI, ICAM1, RAB21, TBC1D31, RBX1, RAB11FIP1,
IKZF1, SRC

Decreased expression (26):
CDC25B, CDC20, ZNF586, LDHD, IARS2, PCNA, UGDH, CSK, CNDP2, HERPUD1, NRIP1, PKIG, DERA, SCCPDH, EGF, ITGB1BP1, CASP7, BIRC2, CCNB2, PROS1, ST6GALNAC2, SNX11, HYOU1, FASTKD5, PPY,
FBXL12
